CPC019 VCAP 24H-BRD-K19885561-10.0
Homo sapiens, Enrichr library LINCS L1000 Chem Pert

Set type: genes differentially expressed after treatment with a drug or compound
Resource: https://clue.io/

Up-regulated or higher (16):
APOC4, BRCA2, C6orf62, CASP10, CDADC1, DHRS2, DOK4, DUSP1, FAM184A, FMO2, GPATCH8, KANSL1L, NTRK2, PIK3C3, RAB27A, TBC1D31

Down-regulated or lower (20):
MT1G, NRXN2, PRPF18, MEIS3P1, BICD2, ZFAND5, NPRL3, GPR65, MAP2K2, NBR1, IL16, MVB12B, NCR3, IL22RA1, ITGA5, PTMA, PPP1R14B, BNIP3, SOS2, CAD
